# Γδ Orchestrate Protective Influenza GSE99683 1

Organism: Mus musculus
Source: Enrichr library RNAseq Automatic GEO Signatures Mouse
Set type: genes differentially expressed between conditions of a GEO RNA-seq study

Up-regulated or higher (250):
Abcc8, Abhd4, Acaa2, Acacb, Acadm, Acadvl, Acsl1, Actc1, Actn2, Acvr1c, Adamtsl4, Adcy1, Adig, Adipoq, Adprhl1, Ahsg, Akap1, Akap6, Aldh6a1, Alms1-ps1, Alpk2, Alpk3, Ang, Ank1, Ank2,
Art1, Aspg, Atp1b1, Atp2a2, Bmp10, Btnl9, Cabcoco1, Cacna2d2, Casq2, Ccdc89, Ccl21d, Cd300lg, Cdc20b, Cdh20, Cfd, Chchd10, Chrm2, Cidea, Cidec, Cilp2, Cmya5, Cnih3, Col6a6, Coq10a, Coq8a,
Corin, Coro6, Cox6a2, Cox7a1, Cox8b, Cpe, Cpn2, Cpt1b, Cpt2, Crat, Crocc2, Csrp3, Ctnna3, Ctsf, Dcn, Ddo, Decr1, Deup1, Dgat2, Dhrs7c, Doc2g, Dok7, Ephx2, Erbb4, Etfdh,
Fabp3, Fabp4, Fam124a, Fam13a, Fbxo24, Fgf12, Fndc5, Foxc1, Frmd5, Fsd2, Gabbr1, Ghitm, GM10491, Gm12584, Gm12934, Gm15371, Gm18256, Gm18360, Gm5834, Gm6498, Gpc6, Gpd1, Hadhb, Hand2, Hjv,
Hrc, Hsdl2, Hspb7, Idh3a, Idh3g, Igf2, Igsf23, Itgb1bp2, Itgbl1, Kcnd2, Kcng2, Kcnj3, Kcnj5, Kcnt2, Klb, Krt222, Ldb3, Ldhb, Lmod2, Lpin1, Lrrc10, Mapk10, Ebf3, Mb, Mcrip2,
Mdh1, Mlf1, Mlip, Mlxipl, Mpc1, Mtus2, Muc21, Mybphl, Myh6, Myl4, Myl7, Mylk3, Mylk4, Myo18b, Myocd, Myom1, Myom2, Myoz2, Mypn, Nat8f6, Ndrg2, Ndrg4, Ngf, Nkx2-5, Nppa,
Nppb, Nxpe2, Obscn, Oplah, Otop1, Paqr9, Pcdh7, Pck1, Pde1c, Pde4b, Pde6h, Pdha1, Pdhb, Pdk2, Pdk4, Pdzrn4, Pgk1-rs7, Phospho1, Phyhd1, Plin1, Plin4, Plin5, Pop1, Popdc2, Ppara,
Ppargc1a, Ppp1r3a, Ppp1r3e, Ppp2r3a, Prkar2b, Prox1, Prxl2a, Psmb5, Rbfox1, Rbm20, Rbm24, Rcan2, Rgs7, Rnase4, Rnf207, RP23-385F3.1, Rpgrip1, Rpl15-ps3, Ryr2, Samd4, Sbk2, Sbk3, Scart1, Scd4, Scn5a,
Sh3bgr, Sirt3, Slc25a34, Slc25a4, Slc27a2, Slc2a4, Slc47a1, Slc4a4, Sln, Smpx, Smyd1, Snta1, Sorbs1, Sorbs2, Sost, Sox6, Spata31f1a, Spta1, Sptb, Srl, Sucla2, Synpo2l, Syt15, Tbx18, Tbx20,
Tcap, Tecrl, Thrb, Tmem143, Tmem182, Tmem25, Tnnc1, Tnni3, Tnni3k, Tnnt2, Tpsb2, Trim55, Trmt9b, Trp73, Ttn, Txlnb, Ucp1, Ucp3, Unc45b, Vamp2, Vwc2, Wipf3, Wnk2, Xirp1, Zbtb16

Down-regulated or lower (250):
1700008O03Rik, 1810009A15Rik, 1810062G17Rik, 3830403N18Rik, A930018M24Rik, Adam32, Adgra1, AI467606, Akip1, Alg5, Alyref, Ankrd55, Anp32b, Anxa1, Anxa2, Anxa5, Aqp3, Arf2, Arl6ip4, Atp6-ps, Aup1, B230307C23Rik, Banf1, Bloc1s2, Bola1,
Brms1, Calm1, Cavin3, Cbx3, CCL21C, Ccn5, Ccnb1ip1, Ccnd1, Celf5, Cenpu, Chac1, Chit1, Col6a4, Commd4, Creld2, Crip1, Dbr1, Dctpp1, Ddx1, Defb4, Derl3, Dpy30, Dsc3, Ebpl, Eif3i,
Eif3j2, Eln, Exosc8, Fam177a2, Fam216a, Fam50a, Fchsd1, Fsbp, Fuca1, Gart, Gimap6, Glud1, Gm10177, Gm10275, GM10717, GM10719, GM10720, GM10721, Gm13092, Gm13285, Gm13597, Gm14288, Gm14633, Gm15387, Gm15899,
Gm17415, Gm19203, GM20390, Gm28036, Gm3375, Gm4294, Gm5641, Gm6478, Gm7536, Gm9531, Gm9762, Gm9794, Gm9797, Gmfb, Gps2, Gtf3c6, H1f4, H2ac19, H2ac20, H2ac21, H2ac23, H2bc14, H2bc24, H4c1, H4c14,
H4c16, H4c9, Hbegf, Hmgb3, Hnrnpc, Hsd17b13, Icam1, Icam4, Ift70a2, Igha, Ighv1-64, Ighv2-5, Ighv2-6, Igkv1-110, Igkv10-96, Igkv12-41, Igkv12-44, Igkv4-53, Igkv4-57, Iglc1, Itpa, Jmjd7, Jpt2, Kcnab3, Mpp1,
Klhl33, Klra6, Krt14, Krt19, Krt5, Krt7, Mab21l4, Mal, Meox1, Mettl17, Mmp13, Mmrn2, Moap1, Mpzl3, Msh6, Mtbp, Mtmr9, Mtrf1l, Mzb1, Nabp2, Nans, Nasp, Ndufaf2, Nedd8, Nol12,
Nolc1, Nosip, Noxred1, Nt5e, Nudc, Nudcd1, Nutf2-ps1, Nxf7, Ostc, P4ha3, Pabir1, Pappa2, Pbp2, Pdap1, Pgm3, Plp2, Pnp2, Poglut2, Pop7, Ppia, Ppib, Ppih, Ppm1g, Praf2, Prpsap2,
Psat1, Psenen, Psma8, Psmb1, Psmc3, Psmc4, Ptger2, Ptges3-ps, Rab13, Rab19, Rab26, Rex2, Rexo2, Rnf126, Rpl10a, Rpl31, Rpl35rt, Rpl36al, Rps26, Rpsa-ps10, Rspo2, S100a10, S100a14, Serpinb8, Sf3a3,
Sfn, Shld2, Slc10a3, Slc39a7, Slc6a14, Slc7a7, Slpi, Smpd5, Sms-ps, Snrnp25, Socs4, Src, Ssr4, Tacstd2, Tceal3, Tcf19, Tent2-ps1, Tma7, Tmc3, Tmem130, Tmem176b, Tmem185b, Tmem37, Tmprss11g, Tmsb10,
Trav16d-dv11, Trav3-3, Trbj2-1, Trbj2-7, Trbv13-1, Trbv13-3, Trbv2, Trdc, Trmt112-ps2, Ttyh2, Tubb1, Tyms, Ube3d, Uchl3, Unc13d, Usp39, Vcpkmt, Wfikkn1, Xkr6, Xpo1, Zdhhc13, Zfp414, Zfp472, Zfp729b, Zfp850

Study: GSE99683
